Organism: Homo sapiens
Source: Harmonizome dataset Tahoe Therapeutics Tahoe 100M Perturbation Atlas
Set type: drug perturbation
Association: gene-drug perturbation associations by differential expression of gene following drug perturbation
Measurement: gene expression by RNA-seq

Increased expression (100):
FAT1 HNRNPA1 PABPC1 PTPRR LGR5 GPRC5A BACE2 GCNT3 EGFR ITGA2 MYH9 FLNB KRT18 LOC105378220 LMO7 CEMIP AKAP13 SERPINE2 PAG1 NOS1AP SMAD3 EZR NPM1 RAD51B SPON1
RPS3 TBC1D8 UTRN MACF1 EEF2 SORL1 RPL4 FOXO1 LAMB3 ABHD17C FOXP1 KTN1 PRELID2 EIF4B PLAC8 RPL7 UACA RPL13A EEF1G TNRC18 TNFAIP8 CALB1 RPL14 PPP1R15A SPTBN1
ITPRID2 IGF2BP2 THSD4 CSTPP1 VPS13C ACTN4 BCL2L1 GDA CD9 ASAP2 KCNK1 SYNE2 DUSP4 PPFIBP1 NCOR2 ITGB4 ITGA6 ELF3 PCBP2 RPS4X EPHA2 KIF16B TNIP1 ETV6 NRDC
SRRM2 PDE4D CLIC5 SLTM PTBP3 ANXA11 DSPP SEPTIN10 RNF19A TNS4 SLK ABHD2 RB1CC1 TINAGL1 TLN2 PLOD2 CDK19 DIAPH1 CANX HNRNPU SHROOM3 ANTXR2 DST TJP2 MYO6

Decreased expression (100):
- GAPDH (glyceraldehyde-3-phosphate dehydrogenase)
- TPT1 (tumor protein, translationally-controlled 1)
- RPLP1 (ribosomal protein lateral stalk subunit P1)
- HSPA5 (heat shock protein family A (Hsp70) member 5)
- GMDS (GDP-mannose 4,6-dehydratase)
- TMSB10 (thymosin beta 10)
- SLC7A11 (solute carrier family 7 member 11)
- ARIH1 (ariadne RBR E3 ubiquitin protein ligase 1)
- IARS1 (isoleucyl-tRNA synthetase 1)
- COG5 (component of oligomeric golgi complex 5)
- ANXA2 (annexin A2)
- TXNRD1 (thioredoxin reductase 1)
- ACTG1 (actin gamma 1)
- PKM (pyruvate kinase M1/2)
- ZSWIM6 (zinc finger SWIM-type containing 6)
- IL1RAPL1 (interleukin 1 receptor accessory protein like 1)
- CD55 (CD55 molecule (Cromer blood group))
- RPL35A (ribosomal protein L35a)
- ASNS (asparagine synthetase (glutamine-hydrolyzing))
- RPS24 (ribosomal protein S24)
- CALU (calumenin)
- RPLP0 (ribosomal protein lateral stalk subunit P0)
- ZC3HAV1 (zinc finger CCCH-type containing, antiviral 1)
- CCND2 (cyclin D2)
- LOC112694756 (uncharaterized LOC112694756)
- RPL34 (ribosomal protein L34)
- PDIA3 (protein disulfide isomerase family A member 3)
- MYO1E (myosin IE)
- TC2N (tandem C2 domains, nuclear)
- SLCO1B3-SLCO1B7 (SLCO1B3-SLCO1B7 readthrough)
- AP3B1 (adaptor related protein complex 3 subunit beta 1)
- HSP90B1 (heat shock protein 90 beta family member 1)
- FBXO11 (F-box protein 11)
- HSPA9 (heat shock protein family A (Hsp70) member 9)
- ANKHD1 (ankyrin repeat and KH domain containing 1)
- FUS (FUS DNA/RNA binding protein)
- MON2 (MON2 regulator of endosome-to-Golgi trafficking)
- RIGI (RNA sensor RIG-I)
- RPS21 (ribosomal protein S21)
- RPLP2 (ribosomal protein lateral stalk subunit P2)
- TTC3 (tetratricopeptide repeat domain 3)
- RRBP1 (ribosome binding protein 1)
- EREG (epiregulin)
- NLRP1 (NLR family pyrin domain containing 1)
- SEC31A (SEC31 homolog A, COPII component)
- OXSR1 (oxidative stress responsive kinase 1)
- HSP90AA1 (heat shock protein 90 alpha family class A member 1)
- GOLGA4 (golgin A4)
- STAT1 (signal transducer and activator of transcription 1)
- PCDHB16 (protocadherin beta 16)
- ZCCHC7 (zinc finger CCHC-type containing 7)
- UBAP2 (ubiquitin associated protein 2)
- INTS6 (integrator complex subunit 6)
- SLC38A2 (solute carrier family 38 member 2)
- TNFRSF10B (TNF receptor superfamily member 10b)
- EEF1A1 (eukaryotic translation elongation factor 1 alpha 1)
- MX1 (MX dynamin like GTPase 1)
- ANKRD17 (ankyrin repeat domain 17)
- RPS6 (ribosomal protein S6)
- TAS2R14 (taste 2 receptor member 14)
- RPS2 (ribosomal protein S2)
- RPS5 (ribosomal protein S5)
- GFPT1 (glutamine--fructose-6-phosphate transaminase 1)
- GPHN (gephyrin)
- RABGEF1 (RAB guanine nucleotide exchange factor 1)
- TJP1 (tight junction protein 1)
- WARS1 (tryptophanyl-tRNA synthetase 1)
- TBCA (tubulin folding cofactor A)
- RPS13 (ribosomal protein S13)
- CATSPERB (catsper channel auxiliary subunit beta)
- NUFIP2 (nuclear FMR1 interacting protein 2)
- USP15 (ubiquitin specific peptidase 15)
- HLA-B (major histocompatibility complex, class I, B)
- RPS25 (ribosomal protein S25)
- IRF1 (interferon regulatory factor 1)
- HM13 (histocompatibility minor 13)
- MDM2 (MDM2 proto-oncogene)
- RBM39 (RNA binding motif protein 39)
- ZNF207 (zinc finger protein 207)
- RPL38 (ribosomal protein L38)
- GLG1 (golgi glycoprotein 1)
- HNRNPC (heterogeneous nuclear ribonucleoprotein C)
- PPP1CC (protein phosphatase 1 catalytic subunit gamma)
- PHLDA1 (pleckstrin homology like domain family A member 1)
- RPS15 (ribosomal protein S15)
- ARF4 (ARF GTPase 4)
- IFRD1 (interferon related developmental regulator 1)
- HDLBP (high density lipoprotein binding protein)
- RPL28 (ribosomal protein L28)
- ATP2B1 (ATPase plasma membrane Ca2+ transporting 1)
- RPS23 (ribosomal protein S23)
- RPS19 (ribosomal protein S19)
- FAF1 (Fas associated factor 1)
- AHCYL2 (adenosylhomocysteinase like 2)
- EGR1 (early growth response 1)
- RPL30 (ribosomal protein L30)
- FRMD5 (FERM domain containing 5)
- RPS8 (ribosomal protein S8)
- PDXDC1 (pyridoxal dependent decarboxylase domain containing 1)
- DSG3 (desmoglein 3)

Gene list: Larotrectinib sulfate_LoVo
Larotrectinib sulfate perturbation in LoVo cell line (Tahoe Therapeutics)
